Gene list: Bergenin_SNU-423
Species: Homo sapiens
Database: Harmonizome dataset Tahoe Therapeutics Tahoe 100M Perturbation Atlas
Description: Bergenin perturbation in SNU-423 cell line (Tahoe Therapeutics)
Set type: drug perturbation
Association: gene-drug perturbation associations by differential expression of gene following drug perturbation
Measurement: gene expression by RNA-seq

Increased expression (100):
- AKAP12 (A-kinase anchoring protein 12)
- VIM (vimentin)
- HLA-A (major histocompatibility complex, class I, A)
- CD44 (CD44 molecule (IN blood group))
- HDAC9 (histone deacetylase 9)
- STC1 (stanniocalcin 1)
- NDRG1 (N-myc downstream regulated 1)
- ITGA2 (integrin subunit alpha 2)
- HMGA2 (high mobility group AT-hook 2)
- MT2A (metallothionein 2A)
- ZFP36L1 (ZFP36 like 1 zinc finger CCCH-type)
- EFNA5 (ephrin A5)
- RPS12 (ribosomal protein S12)
- RND3 (Rho family GTPase 3)
- FTL (ferritin light chain)
- ADM (adrenomedullin)
- MARCKS (myristoylated alanine rich protein kinase C substrate)
- BNIP3 (BCL2 interacting protein 3)
- FMNL2 (formin like 2)
- C3 (complement C3)
- ITGA3 (integrin subunit alpha 3)
- TGFBI (transforming growth factor beta induced)
- INHBA (inhibin subunit beta A)
- SIPA1L1 (signal induced proliferation associated 1 like 1)
- GAPDH (glyceraldehyde-3-phosphate dehydrogenase)
- BASP1 (brain abundant membrane attached signal protein 1)
- FTH1 (ferritin heavy chain 1)
- TANC2 (tetratricopeptide repeat, ankyrin repeat and coiled-coil containing 2)
- KYNU (kynureninase)
- COL6A3 (collagen type VI alpha 3 chain)
- IMMP2L (inner mitochondrial membrane peptidase subunit 2)
- KCNMA1 (potassium calcium-activated channel subfamily M alpha 1)
- HILPDA (hypoxia inducible lipid droplet associated)
- PLIN2 (perilipin 2)
- P4HA1 (prolyl 4-hydroxylase subunit alpha 1)
- SQSTM1 (sequestosome 1)
- IGFBP3 (insulin like growth factor binding protein 3)
- ZBTB38 (zinc finger and BTB domain containing 38)
- PITPNC1 (phosphatidylinositol transfer protein cytoplasmic 1)
- AGAP1 (ArfGAP with GTPase domain, ankyrin repeat and PH domain 1)
- B2M (beta-2-microglobulin)
- SOX9 (SRY-box transcription factor 9)
- GLIS3 (GLIS family zinc finger 3)
- ASPH (aspartate beta-hydroxylase)
- VMP1 (vacuole membrane protein 1)
- OSBPL8 (oxysterol binding protein like 8)
- MYO10 (myosin X)
- NR3C1 (nuclear receptor subfamily 3 group C member 1)
- BTG1 (BTG anti-proliferation factor 1)
- BACE2 (beta-secretase 2)
- HLA-E (major histocompatibility complex, class I, E)
- RPL37A (ribosomal protein L37a)
- HIVEP2 (HIVEP zinc finger 2)
- DOCK5 (dedicator of cytokinesis 5)
- PTPN14 (protein tyrosine phosphatase non-receptor type 14)
- IQCJ-SCHIP1 (IQCJ-SCHIP1 readthrough)
- EGFR (epidermal growth factor receptor)
- MAGI2 (membrane associated guanylate kinase, WW and PDZ domain containing 2)
- MACF1 (microtubule actin crosslinking factor 1)
- CTSA (cathepsin A)
- ATP2B1 (ATPase plasma membrane Ca2+ transporting 1)
- SERPINE1 (serpin family E member 1)
- PLOD2 (procollagen-lysine,2-oxoglutarate 5-dioxygenase 2)
- RPS3 (ribosomal protein S3)
- LOX (lysyl oxidase)
- HSP90B1 (heat shock protein 90 beta family member 1)
- CTTN (cortactin)
- EPAS1 (endothelial PAS domain protein 1)
- DUSP6 (dual specificity phosphatase 6)
- NAP1L1 (nucleosome assembly protein 1 like 1)
- AFF3 (ALF transcription elongation factor 3)
- EIF1 (eukaryotic translation initiation factor 1)
- HLA-B (major histocompatibility complex, class I, B)
- P4HB (prolyl 4-hydroxylase subunit beta)
- ANGPTL4 (angiopoietin like 4)
- ERO1A (endoplasmic reticulum oxidoreductase 1 alpha)
- ATF4 (activating transcription factor 4)
- TBC1D8 (TBC1 domain family member 8)
- JUN (Jun proto-oncogene, AP-1 transcription factor subunit)
- FLNB (filamin B)
- MCL1 (MCL1 apoptosis regulator, BCL2 family member)
- PALM2AKAP2 (PALM2 and AKAP2 fusion)
- IRAK2 (interleukin 1 receptor associated kinase 2)
- LAMC1 (laminin subunit gamma 1)
- TGM2 (transglutaminase 2)
- ARL4C (ARF like GTPase 4C)
- PDE4D (phosphodiesterase 4D)
- TNFAIP3 (TNF alpha induced protein 3)
- RPS17 (ribosomal protein S17)
- WWTR1 (WW domain containing transcription regulator 1)
- KDM2A (lysine demethylase 2A)
- CAMK1D (calcium/calmodulin dependent protein kinase ID)
- FAM13A (family with sequence similarity 13 member A)
- COL27A1 (collagen type XXVII alpha 1 chain)
- MMP12 (matrix metallopeptidase 12)
- PPFIBP1 (PPFIB scaffold protein 1)
- KIF13A (kinesin family member 13A)
- RPS2 (ribosomal protein S2)
- TMEM132D (transmembrane protein 132D)
- GDF15 (growth differentiation factor 15)

Decreased expression (100):
FN1 SOD2 ITGB1 FRMD4A VCL DCBLD2 MYH9 NAMPT SCD LOC112694756 VEGFA SBF2 HIF1A STAT1 MKI67 FNDC3B SPAG9 RTN4 RPL35A CENPF MORF4L2 KIF4A TOP2A EXT1 FLNA
TPM1 DST ICAM1 TMSB10 NCOA7 TXNRD1 RBM39 GNAS ZFAND3 DEK POLR2A TPM4 RPS4X ACSL4 HNRNPA2B1 RRBP1 SMAD3 TAPBP GOLGA4 YBX1 MYOF POTEF ANLN MX1 RHOBTB3
DIAPH3 EEF1G KLF7 RPS24 ARF4 MATR3 GAS2L3 THBS1 SDC4 MARCHF6 TUBB CADM1 CLIC4 KDM3A YWHAZ SMC4 LCORL PJA2 NFKBIZ SPARC WTAP CEP95 MIS18BP1 USP9X HDAC8
CDCP1 PHLDB2 RAB22A AFF4 RPS20 PPFIA1 HLA-C TM9SF3 VCAN ACTN1 TPX2 PNRC1 SLC35F3 PABPC1 RPL38 SLF2 ZNFX1 RUNX2 RAD21 OSMR CALD1 RB1CC1 FRMD5 RABGAP1 MYLK
